# Palmatine (chloride)_NCI-H1792

Organism: Homo sapiens
Source: Harmonizome dataset Tahoe Therapeutics Tahoe 100M Perturbation Atlas
Set type: drug perturbation
Association: gene-drug perturbation associations by differential expression of gene following drug perturbation
Measurement: gene expression by RNA-seq

Palmatine (chloride) perturbation in NCI-H1792 cell line (Tahoe Therapeutics)

Increased expression (100):
HMGA2, SIPA1L1, GRB10, ITGA2, GLCCI1, PCBP2, CAMK1D, SMAD3, MAP4K4, ANTXR2, PITPNC1, FAM20C, APLP2, BASP1, GFPT2, MAGI2, PARD3, IMMP2L, ABTB2, MAML3, NRP1, PLOD2, RICTOR, SEPTIN9, MYO10,
TGFB1, COL7A1, HNRNPA2B1, DCBLD2, PTK2, WLS, AGAP1, STK38L, ADD3, PSD3, SIK3, EDIL3, MACF1, IFI44L, NFAT5, GALNT1, MKLN1, GBE1, PARP8, SLC4A7, PMEPA1, NTN4, NRG1, DPYD, NHS,
VEGFC, MEF2A, GALNT18, NAV1, TCF7L2, PFKFB4, CTBP2, SFTPA2, HIVEP2, SVIL, IGF2BP2, SP100, SHB, MCL1, ZEB1, RAPGEF2, CAPRIN2, RCOR1, UBR5, ARHGAP26, ECE1, USP3, ATP2B1, TGM2, NR3C1,
CRIM1, UBA6, FBXO11, PRG2, DIP2C, NPAS2, SPSB1, LHFPL2, PTPRJ, SDK1, ARID1B, WAC, HSP90AB1, MYH9, EZR, CNKSR3, LRMDA, PDLIM5, WWTR1, ERBIN, LAMC1, FMNL2, SMYD3, FOXO3, GPRC5A

Decreased expression (100):
- VIM (vimentin)
- TMSB10 (thymosin beta 10)
- CXCL8 (C-X-C motif chemokine ligand 8)
- GOLGA4 (golgin A4)
- RPL35A (ribosomal protein L35a)
- IGFBP3 (insulin like growth factor binding protein 3)
- AKAP12 (A-kinase anchoring protein 12)
- OSMR (oncostatin M receptor)
- FTL (ferritin light chain)
- EIF1 (eukaryotic translation initiation factor 1)
- NAMPT (nicotinamide phosphoribosyltransferase)
- HSPA5 (heat shock protein family A (Hsp70) member 5)
- RPS19 (ribosomal protein S19)
- CD44 (CD44 molecule (IN blood group))
- HIF1A (hypoxia inducible factor 1 subunit alpha)
- HSP90B1 (heat shock protein 90 beta family member 1)
- RBMS3 (RNA binding motif single stranded interacting protein 3)
- RPL31 (ribosomal protein L31)
- RPS6 (ribosomal protein S6)
- MON2 (MON2 regulator of endosome-to-Golgi trafficking)
- RPL37A (ribosomal protein L37a)
- NPC1 (NPC intracellular cholesterol transporter 1)
- LOX (lysyl oxidase)
- RBM39 (RNA binding motif protein 39)
- HM13 (histocompatibility minor 13)
- CD55 (CD55 molecule (Cromer blood group))
- RAB1A (RAB1A, member RAS oncogene family)
- GCC2 (GRIP and coiled-coil domain containing 2)
- PDIA3 (protein disulfide isomerase family A member 3)
- TPT1 (tumor protein, translationally-controlled 1)
- DLG1 (discs large MAGUK scaffold protein 1)
- RPS13 (ribosomal protein S13)
- LMAN1 (lectin, mannose binding 1)
- RPS25 (ribosomal protein S25)
- BTG1 (BTG anti-proliferation factor 1)
- IER3 (immediate early response 3)
- FRMD4A (FERM domain containing 4A)
- LRRFIP1 (LRR binding FLII interacting protein 1)
- AKAP9 (A-kinase anchoring protein 9)
- RPL23 (ribosomal protein L23)
- RPS24 (ribosomal protein S24)
- RPLP1 (ribosomal protein lateral stalk subunit P1)
- VMP1 (vacuole membrane protein 1)
- TM4SF1 (transmembrane 4 L six family member 1)
- GAPDH (glyceraldehyde-3-phosphate dehydrogenase)
- ABCA1 (ATP binding cassette subfamily A member 1)
- CTNND1 (catenin delta 1)
- STC1 (stanniocalcin 1)
- FTH1 (ferritin heavy chain 1)
- SCD (stearoyl-CoA desaturase)
- AP3B1 (adaptor related protein complex 3 subunit beta 1)
- PTMA (prothymosin alpha)
- TAS2R14 (taste 2 receptor member 14)
- USP34 (ubiquitin specific peptidase 34)
- GFPT1 (glutamine--fructose-6-phosphate transaminase 1)
- RPL4 (ribosomal protein L4)
- PRRC2C (proline rich coiled-coil 2C)
- SEC31A (SEC31 homolog A, COPII component)
- ATM (ATM serine/threonine kinase)
- SEPTIN2 (septin 2)
- EGFR (epidermal growth factor receptor)
- COPB1 (coat protein complex I subunit beta 1)
- RPL34 (ribosomal protein L34)
- ZBTB20 (zinc finger and BTB domain containing 20)
- FAM114A1 (family with sequence similarity 114 member A1)
- RPS27 (ribosomal protein S27)
- RALA (RAS like proto-oncogene A)
- NDRG1 (N-myc downstream regulated 1)
- SEC24D (SEC24 homolog D, COPII component)
- VDAC1 (voltage dependent anion channel 1)
- RAB5A (RAB5A, member RAS oncogene family)
- IBTK (inhibitor of Bruton tyrosine kinase)
- TTC3 (tetratricopeptide repeat domain 3)
- RPL5 (ribosomal protein L5)
- TMEM165 (transmembrane protein 165)
- RPS23 (ribosomal protein S23)
- PTGS2 (prostaglandin-endoperoxide synthase 2)
- ENO2 (enolase 2)
- ELL2 (elongation factor for RNA polymerase II 2)
- LRRC49 (leucine rich repeat containing 49)
- BPTF (bromodomain PHD finger transcription factor)
- GNAS (GNAS complex locus)
- MORF4L2 (mortality factor 4 like 2)
- RPS29 (ribosomal protein S29)
- GREB1L (GREB1 like retinoic acid receptor coactivator)
- KPNB1 (karyopherin subunit beta 1)
- CDCP1 (CUB domain containing protein 1)
- RPS16 (ribosomal protein S16)
- SCFD1 (sec1 family domain containing 1)
- ELF2 (E74 like ETS transcription factor 2)
- HERC4 (HECT and RLD domain containing E3 ubiquitin protein ligase 4)
- GOLGA3 (golgin A3)
- CEP95 (centrosomal protein 95)
- DENND4A (DENN domain containing 4A)
- RPL7A (ribosomal protein L7a)
- IFITM3 (interferon induced transmembrane protein 3)
- PTEN (phosphatase and tensin homolog)
- ASH1L (ASH1 like histone lysine methyltransferase)
- ZC3H12C (zinc finger CCCH-type containing 12C)
- SLC38A1 (solute carrier family 38 member 1)
